# CD180

Organism: Homo sapiens
Source: Harmonizome dataset LINCS L1000 CMAP CRISPR Knockout Consensus Signatures
Set type: gene perturbation
Association: gene-gene associations by differential expression of gene A following perturbation of gene B
Measurement: gene expression by L1000 assay

CD180 molecule. CD180 is a cell surface molecule consisting of extracellular leucine-rich repeats (LRR) and a short cytoplasmic tail. The extracellular LRR is associated with a molecule called MD-1 and form the cell surface receptor complex, RP105/MD-1. It belongs to the family of pathogen receptors, Toll-like receptors (TLR). RP105/MD1, by working in concert with TLR4, controls B cell recognition and signaling of lipopolysaccharide (LPS), a membrane constituent of Gram-negative bacteria. [provided by RefSeq, Jul 2008] (NCBI Entrez Gene Database, 4064)

Increased expression (250):
SPRED2, XPO7, KRT14, TUBB2A, CHI3L2, S100A7, NEFH, MX1, AQP3, FABP7, COPS7A, TUBB2B, MYBPC1, A2M, LYPD3, NES, LCP1, ABCG2, IFI27, TCTA, SELENOP, PTPRZ1, SFN, SERPINF1, CRABP2,
CXCL13, TARBP1, CLCN3, KRT6A, CHRDL1, STAT3, SPARCL1, PACSIN2, KRT5, IGFBP4, PHLDA2, NEBL, IFI44L, TIMM17B, PDE4B, OLFM1, LTF, SELENBP1, RNPS1, TGM2, TNFSF10, HOPX, GJA1, CD59, BAMBI,
PLEKHA5, JCHAIN, TNS1, SLC2A1, GPX3, LAMP3, COCH, EEF1A2, IGSF3, KRT17, YBX3, KRT1, KRT16, AIM2, ATP1A1, PLK2, THBD, TRIB2, SPRR1B, KRT15, HPGD, LITAF, CYP1B1, HSPB8, CRYAB,
FCGBP, SPRY4, SETBP1, SNX10, PLPP3, TTN, BCL3, KRT13, SLC4A1, NEFM, SPRY1, AQP1, DMD, SIK1, GARS1, SEC14L1, LUM, MSMB, TNFRSF10B, TFPI, RXRA, KANK2, MARCKSL1, CHKB, CYP4B1,
HEY1, COL4A2, XIC, MX2, HERPUD1, RAPGEF2, STOM, TACSTD2, EDNRB, CHST11, ENSA, SEMA4C, NAV2, SLC5A6, TNC, SPINK5, SPINK2, DUSP5, CTSH, TMEM131L, NID1, LY6D, FXYD3, ZIC1, FHOD3,
HSPB1, DENND2B, HSPA1A, LPP, DENND5A, MAOB, HLA-DQA1, RFTN1, CAPNS1, CEP15, IGFBP6, CAPG, ABCG1, FAXDC2, DST, SNCA, ENO2, CNN3, GPM6B, PQBP1, FRS2, CDC42EP4, EMP2, NDRG2, DIPK1A,
C1S, FAM30A, CLCA2, KRT6B, ALOX5AP, TAPBP, RND3, GDI2, KIFAP3, FMO1, HSPA4L, PDZD2, LIMCH1, TSPAN7, TNS3, TBX2, IVNS1ABP, P3H2, SLC25A37, IRF7, UBA1, IFI44, ANOS1, SLC2A5, LHFPL6,
PJA2, COBL, ARHGEF10, BBOX1, RTN2, HPCAL1, KYNU, CD93, STK26, ADGRF5, CDH1, DHTKD1, DDR1, DEPP1, ALDH5A1, IFIT1, WNK1, ITGA3, ACTA1, CXCL14, TMEM255A, TNKS, CCDC86, RBPMS, ST3GAL5,
FCMR, HLA-DOB, FAM110B, OLFML2A, MB, GPC4, GCLC, NCOR2, SPOCK2, HMBOX1, SLC6A15, TMEM158, RHOC, OAS1, TMEM45A, SLC25A4, TNFRSF1A, CP, WASHC4, DNAJB6, ZNF274, CALML3, PPP1R3C, LRP4, CALML5,
PRPS1, NOTCH3, CELF2, PBX3, STK17A, DHRS11, NR2F2, OBSL1, MED22, PLP1, DES, ALDH1A2, MREG, TNNC2, LBH, POLR3G, IRF8, CSDE1, SNAP25, ITPKB, LAMA4, ADGRG2, ARID1A, CTSK, ENPEP

Decreased expression (250):
CHAC1, ELANE, LYZ, GREM1, LSM5, GSTM3, POLR2D, LCN2, COL10A1, CLC, TFF3, EVI2A, RPS4Y1, PLAAT3, CLEC2B, TIMM22, ESR1, PAN2, AKR1C3, CLEC11A, CEACAM5, RRS1, AMIGO2, COMP, CRIP1,
GATA6, MMP1, SPINK1, MPO, MMP3, MYRF, UGT2B15, LAMP5, ALDH1A1, CPB1, REG1A, TMEM126B, F2RL1, DEPTOR, SST, PRSS3, MNAT1, ADIPOQ, GNAS, CTSV, G0S2, PLIN1, NUDT9, TEX10, LRIG1,
CXCL8, ANXA3, PDGFRA, HACD2, CEACAM6, PTS, SC5D, CKS2, HOXC6, ATP9A, NRGN, AZU1, GUSBP3, LOXL1, PTGER2, ATP5MG, OLFM4, FDX1, DHRS2, LGR5, DEFA4, VTCN1, SMAD7, AGR2, WTAP,
MS4A3, STC2, TOB1, ATP5F1E, ACKR3, MXRA7, SLC38A1, RPS27L, MT1F, SRC, MUC4, S100A8, ENC1, MYB, SCG5, GOLGA8A, TMSB15A, FCN1, STXBP2, DUOX2, TMPRSS4, RAB5IF, CILP, MECOM, SNRPB2,
S100A12, SFRP4, MSANTD2, ZFAND1, CTSG, ANXA5, ID2, S100P, AHCY, THBS1, ELF3, SLC38A2, SORL1, IL1R1, CHI3L1, KLF2, PKP2, S100A10, GPR37, RGS4, TIMM8B, TMEM63A, PRTN3, CAMP, TPRKB,
ADAP1, GOLT1B, STK39, PTGIS, TGFB1, TYMS, MAP7, NMU, SULF1, HEBP2, MYO5C, TFF1, UGT2B17, SLC12A2, LARP6, STEAP1, SSBP1, SYNJ2, TOX3, SLBP, NAT1, ATP8B1, COL1A2, CCNI, TMEM260,
TCN1, PLOD2, GINS1, ITGBL1, CD9, CFD, MNDA, ZDHHC13, RNASE2, ZNF721, LSM8, MRPL18, GRK2, MUC5AC, PFDN5, REG3A, GCH1, GALNT3, ISYNA1, TFF2, JPT2, INSIG1, MT1H, MDFIC, FUT8,
PTGS2, CCL8, DGAT1, FAM171A1, PPIB, LRRN3, PHYH, SH3YL1, LOX, PF4, TXNL1, SLC75A1, ZNHIT3, ANXA1, NECTIN3, ARMC1, PPIF, CEACAM8, MED28, VNN1, FZD6, SCGB2A1, VPS4B, RPA3, MOB4,
COMMD8, NPTX2, ERP44, DUSP11, LGALS4, CACNA2D2, CFP, SNRPG, C21orf91, BEX1, SIM2, POLE2, GULP1, PCNA, GPX4, NDUFV2, IARS2, PAX6, ING3, TLR4, DKK1, CIDEC, PDE3B, PDIA3, COL11A1,
IRX5, ASRGL1, GCA, PBLD, PRSS1, RPS6KA4, ERAP2, ITGAE, DAD1, PLXNB1, CDC45, TBP, ADD3, CNPY2, AIMP2, HDAC9, HNRNPH1, EPCAM, LRRC17, LPAR2, WSB1, MBD2, F2R, MYBL1, SEPTIN11

Link: https://ncbi.nlm.nih.gov/gene/4064
